Set: CRCGN011_HEPG2_24H:K05
Species: Homo sapiens
Database: Harmonizome dataset Carcinogenome Chemical Perturbation Carcinogenicity Signatures
Description: 3-(p-chlorophenyl)-1,1-di?methyl?urea 2.46 um perturbation at 24 h in HEPG2 (Carcinogenome)
Set type: small molecule perturbation
Association: gene-small molecule perturbation associations by differential expression of gene following small molecule perturbation
Measurement: gene expression by L1000 assay

Increased expression (50):
NOTCH1 E2F2 PPARG PRKCH C2CD2 GATA3 NUDT9 TXNL4B MAP7 SSBP2 P4HTM PMM2 PRR15L GPER1 ETS1 RXYLT1 DYRK3 CYCS EPHA3 COL11A1 ZNF589 PLA2G4A KLHL9 EDEM1 TEX10
TCHH RFNG DYNLT3 TPH1 GDF10 ADAM2 GAR1 THAP4 ZNF141 PIGB PLAGL1 ENTPD5 JADE2 CDCA4 DDX1 PPEF1 SLC49A3 SERPINB7 ECM2 LDHAL6B ADAM15 ZNF254 CEBPD INSL5 LMO1

Decreased expression (27):
RFC2, CDKN1B, CD320, CNDP2, CHMP4B, FBXL12, NT5DC2, FAIM, PCNA, YTHDF1, TARBP1, CCNB2, FGFR4, PKIG, GRWD1, SNX11, LSM5, PIP5K1C, PRPF4, SKIC2, TRIM16, CLIP2, EIF2B5, KIF2C, CRTC3,
EIF5, TMEM160
